Organism: Homo sapiens
Source: Harmonizome dataset Tahoe Therapeutics Tahoe 100M Perturbation Atlas
Set type: drug perturbation
Association: gene-drug perturbation associations by differential expression of gene following drug perturbation
Measurement: gene expression by RNA-seq

Increased expression (100):
LMO7 DSPP TXNIP SPTBN1 AREG ENO1 SRRM2 LDHA ASPH CD55 MACF1 RPS3 EREG CALR EEF2 TMSB4X FAT1 EZR ATF4 DSCAM EIF1 NPM1 SLC38A2 SAMD4A PRRC2C
LRRFIP1 EXT1 CD164 ANKRD11 PKM ERRFI1 HNRNPA1 KLF5 GOLGB1 PABPC1 DDIT4 SLC7A11 HNRNPA2B1 RPL4 RPL41 GFPT1 GARS1 JUN NEBL HSP90AB1 PPP1R15A XPOT RPS12 MYH9 EIF4B
MBNL2 SLK VMP1 TPM3 ITGA2 YTHDC1 SPTAN1 MYO1E SMG1 FNBP4 S100P EIF2S2 HERC4 ITGA6 EPRS1 KLF6 RPL17-C18orf32 AKAP9 SRRM1 ZFAND3 BZW1 FTL HSPA9 KRT18 SQSTM1
IARS1 RPL26 ATXN1 MICAL2 TPR APP CSNK1A1 ZBTB20 TMF1 HSPA8 HNRNPK JMJD1C YWHAZ TTC3 MYO5B PARD3B RPL12 NARS1 DYNC1H1 MT2A TARS1 DCBLD2 RNF145 AFF4 PPP2R2A

Decreased expression (100):
GAPDH, HSP90B1, NPSR1, SLC12A2, PTMA, CEMIP, GPHN, NDRG1, TNS4, HSP90AA1, MUC6, GMDS, NALF1, MDM2, MUC5AC, HMGA1, RNF43, ALCAM, ITPR2, PDIA3, CD46, PPARG, ATP5F1B, ITGB4, FHIT,
LOC112694756, ARHGAP32, PTBP3, MED13L, NRXN3, PDE4D, PTPRE, HMGB1, ATP1B1, PHLDA1, ACTN4, MAML2, TGFBR2, P4HB, MON2, BCKDHB, PTPRR, HSPA5, MUC5B, CACNB2, NAALADL2, MUC17, INSIG1, ATP1A4, GNAS,
VDR, FOSL1, TUBB4B, ARHGAP26, ZNRF3, FNDC3B, AGR2, TRIM2, NFIA, PRELID2, RPS24, AGAP1, EPHB2, ABLIM1, HSD17B12, SPIDR, AP3B1, POTEF, IMMP2L, EEPD1, RAD51B, SLC20A1, TFG, SLC35A3, KDM4C,
SAMD5, TMEM123, FOXP1, KLF3, MARCHF6, PELI1, POLR2A, DLG1, DENND1A, GPRC5A, FTH1, DSTN, AGRN, PCDHB16, ESYT2, TUBA1B, PRKDC, S100A10, SERINC5, SLC35F3, TRIM24, GPA33, RPL21, CD44, STT3B

Gene set: 5-Azacytidine_LS 180
5-Azacytidine perturbation in LS 180 cell line (Tahoe Therapeutics)
